Set: BRD-K26241953_-666_A375_6.0_h_10.0_um
Species: Homo sapiens
Database: Harmonizome dataset LINCS L1000 CMAP Signatures of Differentially Expressed Genes for Small Molecules
Set type: small molecule perturbation
Association: gene-small molecule associations by differential expression of gene following small molecule perturbation
Measurement: gene expression by L1000 assay

Increased expression (36):
AKR1C2 PENK SQSTM1 NQO1 HSPA6 TPBG ADM GDF15 UCHL1 PLAAT3 PAM 1060P11.3 PTX3 FTH1 ANKRD10 AKR1C1 GABRP ASS1 DKK1 TLR2 CFB EPS8 CD58 EPHX1 DENND2D
SEL1L3 HMOX1 COMP BNIP3 DDAH1 MSX1 AK4 TXNRD1 DUSP1 GLRX HSPA1A

Decreased expression (14):
CAMK2N1 PMM2 ABCA1 RNF128 HOPX RGS5 CEMIP2 EIF5A TIPARP FHL1 HMG20B ITGA6 CD24 DUOX2
